Organism: Mus musculus
Source: Enrichr library HDSigDB Mouse 2021
Set type: gene signatures collected for Huntington's disease research
Resource: https://www.hdinhd.org/

Genes (28):
- Cd52 (CD52 antigen)
- Tshz3 (teashirt zinc finger family member 3)
- Pitx1 (paired-like homeodomain transcription factor 1)
- Slc27a2 (solute carrier family 27 (fatty acid transporter), member 2)
- Morn3 (MORN repeat containing 3)
- Rap1gap2 (RAP1 GTPase activating protein 2)
- Casq1 (calsequestrin 1)
- Cdx2 (caudal type homeobox 2)
- Dio3 (deiodinase, iodothyronine type III)
- Serpine2 (serine (or cysteine) peptidase inhibitor, clade E, member 2)
- Slc39a8 (solute carrier family 39 (metal ion transporter), member 8)
- Capn13 (calpain 13)
- Meg3 (maternally expressed 3)
- Ggact (gamma-glutamylamine cyclotransferase)
- Cspg5 (chondroitin sulfate proteoglycan 5)
- Adam19 (ADAM metallopeptidase domain 19)
- Zcchc7 (zinc finger, CCHC domain containing 7)
- Sdr39u1 (short chain dehydrogenase/reductase family 39U, member 1)
- Abcc6 (ATP-binding cassette, sub-family C member 6)
- Dusp26 (dual specificity phosphatase 26)
- Plaur (plasminogen activator, urokinase receptor)
- Hand1 (heart and neural crest derivatives expressed 1)
- Ccnd1 (cyclin D1)
- Bmp2 (bone morphogenetic protein 2)
- Ccdc192 (coiled-coil domain containing 192)
- Mgat4c (MGAT4 family, member C)
- Klk11 (kallikrein related-peptidase 11)
- Ajap1 (adherens junction associated protein 1)

Gene list: Down-regulated Genes In SCA6 iPSCs Vs Control iPSCs GSE85347
Study: GSE85347
